# Berbamine (dihydrochloride)_SNU-1

Organism: Homo sapiens
Source: Harmonizome dataset Tahoe Therapeutics Tahoe 100M Perturbation Atlas
Set type: drug perturbation
Association: gene-drug perturbation associations by differential expression of gene following drug perturbation
Measurement: gene expression by RNA-seq

Berbamine (dihydrochloride) perturbation in SNU-1 cell line (Tahoe Therapeutics)

Increased expression (100):
EEF2, HSPA5, NFAT5, PDE4B, CPED1, GNPDA1, VCL, SCD, ERO1A, LOC112694756, INPP4B, B3GALT1, DLG1, RBMS3, ENOX1, FOXP1, LPP, ANKRD11, SSBP2, NFIA, CRIM1, PABPC1, ACTG1, HDLBP, PLXNA1,
GCNT1, PDGFC, SLC7A1, CAMKMT, TNFRSF10B, RBPJ, SLC38A2, CACNB4, CAMK1D, SRRM2, MTHFD1L, CLIC4, GARS1, HSP90B1, MSI2, NBEA, CALR, EVI5, DYNC1H1, EIF4H, TJP1, IARS1, PTTG1IP, TOP2A, LOXL3,
PRDM16, CALU, SF3B1, CNOT6L, RBM39, ENOSF1, NT5C2, HLA-C, PNISR, SLC25A6, HSPD1, KPNB1, SLC7A11, SLC7A5, KIF5B, AMOTL2, CLIP1, CD47, HJURP, SLC1A3, IGF1R, RRBP1, SYNCRIP, MYOF, SEMA3A,
PREPL, GNAS, KHDRBS1, AGAP1, ZNF207, CTIF, EIF2S2, ZMIZ1, TMSB4X, EFNA5, TCF7L2, EIF2S3, SEC63, EPS8, GATA6, HNRNPA1, RPL34, NARS1, ELOVL5, HSP90AB1, CTBP2, PTEN, NAP1L1, ATXN2L, MATR3

Decreased expression (100):
PDE4D, GAPDH, RPS2, PTMA, RPS6, PKM, ADAM10, NPM1, BRD2, ANXA1, USP34, RPL12, EML4, RPS8, MACROD2, POTEF, RPL37A, IFI16, ITGB1, PRRC2C, RPL21, ECPAS, CCNL1, HSPA8, RPL26,
DENND4A, HIVEP2, RPL9, UBC, FER, GBE1, RPL19, APLP2, RPS3, ALDH3A2, RPLP2, H1-4, EXT1, SERPINB1, RPS29, NCKAP1, ZBTB10, RPS17, RPL7A, RPS18, RPL38, BMP10, RPS6KA3, RSRC1, BTBD9,
MAP1LC3B, TAOK1, EEF1A1, RPS12, RPS23, GPHN, DIP2A, BMP2K, ZFAND6, RUNX1, RICTOR, SETD5, RB1CC1, S100A11, RPL17-C18orf32, BIRC3, SMNDC1, SPRY1, METTL15, MBD5, VPS13B, SQSTM1, S100A10, PAPOLA, RPS15,
FTL, RPL7, BRD4, VMP1, RPL32, RAB10, RALGAPA1, KLF3, ALDH1A2, HERC4, RPL36, CLU, FOXJ3, NIPBL, SPAG9, VTI1A, RPS13, PRPF40A, MYO9A, ZBTB20, BBS9, RPS10, IRS1, B2M, NAMPT
